Organism: Homo sapiens
Source: Enrichr library L1000 Kinase and GPCR Perturbations
Set type: genes differentially expressed after knockdown, knockout, mutation or overexpression of the named gene
Resource: https://clue.io/

Up-regulated or higher (300):
THAP12, MOSPD3, OSM, KLF10, GREB1L, PSG3, GNL3L, TRPM8, ITGA6, MAP7D1, ATP5F1D, RRP12, TBXAS1, SLC6A2, GDF5, JAK3, DVL2, F10, ZKSCAN3, PFKFB1, SVEP1, ADIPOR2, RAP1GAP, CNOT6, SSX5,
NTNG1, GFUS, BPY2, PGAM2, CYP2A7P1, CAV1, SOCS5, AIF1, ATP5MC2, TYRO3, NTRK3, PLA2G2E, PRKG2, OPRM1, ANKEF1, PSMA7, FANCC, AVEN, GRHL2, MKS1, PPM1H, HIRIP3, TNFAIP2, GSTM4, MPST,
SPTBN4, DLEC1, CEACAM5, FBXL8, ZNF536, HCRTR1, PPARG, COX7A2L, PNN, CTNNA1, REXO4, ZDHHC24, GALR3, OR7A17, SCG2, LOC100130741, DKFZP434C153, ITGA9, ATP5F1C, ABCB11, RNF5, IARS2, GLP2R, ADAM5, HSPB7,
METTL25B, FMO6P, PCDHB17P, HSF4, THG1L, SIL1, NDFIP1, AXIN1, LOC647070, CDC34, ROPN1B, WDTC1, ACACA, RELA, GPRASP1, IGF2-AS, RBMS2, TNFSF12, APEX1, ADGRE1, SMG6, MOCS3, ITIH3, CCDC7, GPR173,
ZFP30, SELENOF, PCNX2, OLAH, CXCL5, HS3ST3B1, STEAP3, KCNQ4, OTOR, TIA1, APBB1, PIGO, KLK3, TCP10L3, LINC00597, IL3, GZMK, PSMB10, VPS9D1, RPS27, CLDN1, RXYLT1, PVT1, PRELP, HYI,
MAPK8IP3, TTC21B, TMEM74B, BMP5, CD58, LCMT2, DUX4L8, FAM90A1, FAM182B, PRR4, SH2D3C, SPEF1, ECM2, RPS17, RBM15B, GPR50, CDC73, FAM50B, KLK14, TEF, HS6ST1, SEPTIN2, TMEM40, PKLR, NNMT,
PLGRKT, PRLH, CNR1, PBX1, BLZF1, SLC27A3, KLK13, LLPH, HYDIN, SNTB2, GADD45A, BET1, CDKL5, SEMA4F, P2RX3, ANXA2P2, CAV3, MUSK, TBX1, G3BP1, WARS1, LOC155060, DGKD, KIAA0319L, CARD8,
LYL1, BCL2L2, SLC5A4, FBXW4P1, ZFP36L1, SNX29, CTNNAL1, DRC9, CFAP74, ME1, ASIP, GOLGA6A, MCPH1, UBIAD1, RPL18, NCLN, TRAF1, ZSCAN2, LOC282997, FSD1, GRP, RPS6KA4, MAP3K19, SLC25A13, PTGES2,
FGF3, ATXN2, ZNF500, POLRMT, OAZ3, GRK1, GIPR, ZNF767P, HOXD3, PPP1R3C, USP49, JAG2, TBX4, PDHA1, RERE, TH, COL3A1, CRH, HMG20B, S1PR1, MACROH2A2, HAUS2, SPIDR, ADGB, CCDC28B,
KIF24, FJX1, ZNF343, DRAM1, GH2, FBXW12, MFSD11, SLC35F6, HLA-E, MYH7, CYSLTR1, DUT, TCHH, EXOC2, PER1, FSHR, NR2F2, GHRHR, KCNQ3, SLIT1, MSANTD2, RAPGEF1, HS3ST1, CILK1, ZIM2,
TTC22, LOC399491, ATOH1, FAM174C, FGF21, FAM106A, FCGR1BP, IL36A, URB1, PANK4, SMYD2, DRD4, WWP2, PIAS3, MAPKAPK2, KCNAB3, SNRNP25, BTBD7, PAM, EEF1AKMT2, HIKESHI, ST13, KRT75, DNAL4, GNAT1,
GPD1, CLOCK, COLQ, GDF2, CCN4, SLC16A10, GNGT1, RRS1, PRAMEF10, TAB1, NPY2R, GREM2, KRT5, SP140, MAP3K6, KCNK15, TMEM212, NLGN4X, SEMA4G, MOXD1, PUM3, GJB3, LMO4, RBP3, ZNF419

Down-regulated or lower (300):
ACAD10, ACOX3, ADAM2, ADAM22, ADAMTS13, ADH6, AGRN, AGXT, AMH, ANXA9, AP3D1, APC, APOC3, ARCN1, ARHGEF16, ARL4D, ASAP3, ASMT, ASPHD1, ATG14, ATP2A3, ATP5PB, ATP6V0B, ATP6V1H, AUNIP,
BCAP29, BCAS2, BCLAF1, BFSP2, BICDL1, BIN2, BIRC5, BMP2, BMP6, BPTF, BTK, C10orf88, C1orf21, C1orf50, C2orf68, CACNA2D3, CADPS, CAPRIN1, CCDC69, CCNT1, CD3D, CD69, CDC25C, CDH9, CDK3,
CDX1, CFAP410, CIDEA, CNKSR1, CNOT8, COPA, COPS4, COX17, CPD, CRELD1, CROCCP2, CS, CSE1L, CSF1R, CSTF2T, CTSD, CUBN, CYP20A1, CYP2R1, DBP, DCTN5, DHRS7, DLC1, DMD, DNAI4,
DNAJC16, DNAJC17, DNAJC3, DNMT1, DOLK, DPEP3, EIF2S2, EMCN, ENO3, EOLA1, EVI5, FAM120C, FAM20B, FASTK, FBXO38, FGF23, FNBP1L, FNBP4, FOXN2, FUBP3, G6PC2, GADD45GIP1, GATA4, GDF11, GET3,
GGA1, GLP1R, GPHN, GPKOW, GPM6B, GRIN2C, GUCY2C, GYPE, H2BC15, HAMP, HAUS6, HCFC1, HIF1A, HLF, HMGXB3, HNRNPA3P1, HOXA11, HOXB3, HSD17B4, ICOSLG, IER3IP1, IFNAR2, IGSF3, IMPG2, IREB2,
IRGQ, JMJD1C, JRKL, KANSL2, KCNE5, KCNJ9, KDM8, KIAA0930, KIAA1654, KPNA5, LARP4B, LCMT1, LMNB1, LOC729799, LRP10, LRRFIP2, MADD, MAGOH2P, MANF, MAP3K12, MCM3AP, MELK, MEP1B, MICU1, MPP2,
MPRIP, MRPS14, MRPS18C, MSN, MST1R, MTCL2, MTMR1, MYBPC1, MYCT1, MYH7B, MYO9A, NAALAD2, NDUFA13, NEU2, NEURL1, NFKBIB, NFX1, NFYC, NHERF2, NID2, NOL6, NR2F6, NT5E, NUDT9, NUP107,
NUP214, NUS1P3, OFD1, OR2J2, OVGP1, PBX2, PCDHGA3, PCYT2, PDCD1, PDE8A, PEX19, PFDN6, PHEX, PHLPP1, PIK3C2B, PISD, PKD1, PLPP3, PML, POLR2G, PP14571, PPCS, PPIP5K1, PPP1R10, PPP1R11,
PPP3R1, PROZ, PRPF18, PSORS1C2, PURG, RAB35, RAB5A, RASSF2, RCC1, RECK, RECQL5, RFX2, RGL2, RHEB, RHO, RIOK2, RNF10, RPL37, RPLP1, RPS6, RPS7, RUNX1T1, SAA4, SAE1, SAR1B,
SBNO2, SDHA, SEC14L5, SEMA7A, SERPINI1, SF3B1, SGK2, SHISAL1, SHMT2, SHROOM2, SIK3, SIKE1, SIRAL2, SLC17A5, SLC25A32, SLC38A1, SLC5A7, SMC6, SMIM2, SNTG2, SPAG1, SPAG9, SPTB, SRF, SRPRB,
ST8SIA3, STAG1, STX18, SUMO4, SYCP2, TAAR5, TAF1D, TBC1D16, TBL2, TDP2, TMEM127, TMEM259, TMEM38B, TMEM43, TMLHE, TNFRSF11A, TNPO3, TOB2, TOP1, TOP3B, TRIM17, TRPC3, TSN, TSPAN3, UIMC1,
UPF3A, USP46, VOPP1, VPS33B, VSIG10, WNT8B, WWP1, YIPF6, ZBED5, ZC3H3, ZC4H2, ZCCHC10, ZCCHC4, ZDHHC17, ZFHX4, ZFP36, ZNF197, ZNF217, ZNF224, ZNF268, ZNF556, ZNF592, ZNF675, ZNF804A, ZNF839

Gene set: LPAR3 knockdown 96h HCC515
